Organism: Homo sapiens
Source: Enrichr library LINCS L1000 Chem Pert
Set type: genes differentially expressed after treatment with a drug or compound
Resource: https://clue.io/

Up-regulated or higher (134):
- GRAMD2B (GRAM domain containing 2B)
- AOX1 (aldehyde oxidase 1)
- ABL1 (ABL proto-oncogene 1, non-receptor tyrosine kinase)
- CD3G (CD3 gamma subunit of T-cell receptor complex)
- DBP (D-box binding PAR bZIP transcription factor)
- BATF (basic leucine zipper ATF-like transcription factor)
- CACNG5 (calcium voltage-gated channel auxiliary subunit gamma 5)
- KIF22 (kinesin family member 22)
- B4GALT7 (beta-1,4-galactosyltransferase 7)
- CCR9 (C-C motif chemokine receptor 9)
- DUSP3 (dual specificity phosphatase 3)
- ALDH3A2 (aldehyde dehydrogenase 3 family member A2)
- TCERG1 (transcription elongation regulator 1)
- GET1 (guided entry of tail-anchored proteins factor 1)
- INAVA (innate immunity activator)
- ANK2 (ankyrin 2)
- HUS1 (HUS1 checkpoint clamp component)
- ACBD3 (acyl-CoA binding domain containing 3)
- NOS3 (nitric oxide synthase 3)
- ERG28 (ergosterol biosynthesis 28 homolog)
- CDK2AP1 (cyclin dependent kinase 2 associated protein 1)
- DNAJC9 (DnaJ heat shock protein family (Hsp40) member C9)
- APPBP2 (amyloid beta precursor protein binding protein 2)
- NOLC1 (nucleolar and coiled-body phosphoprotein 1)
- HBS1L (HBS1 like translational GTPase)
- B4GALT4 (beta-1,4-galactosyltransferase 4)
- DSG2 (desmoglein 2)
- BOP1 (BOP1 ribosomal biogenesis factor)
- CIZ1 (CDKN1A interacting zinc finger protein 1)
- APRT (adenine phosphoribosyltransferase)
- GPR12 (G protein-coupled receptor 12)
- MX2 (MX dynamin like GTPase 2)
- TENT4A (terminal nucleotidyltransferase 4A)
- NRF1 (nuclear respiratory factor 1)
- CDKN2D (cyclin dependent kinase inhibitor 2D)
- CCR3 (C-C motif chemokine receptor 3)
- RTN3 (reticulon 3)
- PTK2B (protein tyrosine kinase 2 beta)
- COL1A1 (collagen type I alpha 1 chain)
- GHR (growth hormone receptor)
- SMC1A (structural maintenance of chromosomes 1A)
- LILRB3 (leukocyte immunoglobulin like receptor B3)
- ATF1 (activating transcription factor 1)
- GGA2 (golgi associated, gamma adaptin ear containing, ARF binding protein 2)
- CHRDL1 (chordin like 1)
- ANKMY1 (ankyrin repeat and MYND domain containing 1)
- NTRK2 (neurotrophic receptor tyrosine kinase 2)
- CBFA2T2 (CBFA2/RUNX1 partner transcriptional co-repressor 2)
- CCL17 (C-C motif chemokine ligand 17)
- GINS4 (GINS complex subunit 4)
- CACYBP (calcyclin binding protein)
- DDX18 (DEAD-box helicase 18)
- CA12 (carbonic anhydrase 12)
- CCL8 (C-C motif chemokine ligand 8)
- MLX (MAX dimerization protein MLX)
- CDHR1 (cadherin related family member 1)
- MTCL1 (microtubule crosslinking factor 1)
- MSH6 (mutS homolog 6)
- TANC2 (tetratricopeptide repeat, ankyrin repeat and coiled-coil containing 2)
- GPRASP3 (G protein-coupled receptor associated sorting protein family member 3)
- CLTA (clathrin light chain A)
- KRIT1 (KRIT1 ankyrin repeat containing)
- SPP1 (secreted phosphoprotein 1)
- CCDC6 (coiled-coil domain containing 6)
- TMEM231 (transmembrane protein 231)
- GMNN (geminin DNA replication inhibitor)
- CD6 (CD6 molecule)
- KLHL23 (kelch like family member 23)
- AK2 (adenylate kinase 2)
- ARHGAP28 (Rho GTPase activating protein 28)
- APOE (apolipoprotein E)
- GOLGA2 (golgin A2)
- EDA (ectodysplasin A)
- MTERF3 (mitochondrial transcription termination factor 3)
- ASPH (aspartate beta-hydroxylase)
- DNASE1L1 (deoxyribonuclease 1 like 1)
- GNB5 (G protein subunit beta 5)
- FMO5 (flavin containing dimethylaniline monoxygenase 5)
- CALU (calumenin)
- SYNGR3 (synaptogyrin 3)
- CDS2 (CDP-diacylglycerol synthase 2)
- ATN1 (atrophin 1)
- ARID3B (AT-rich interaction domain 3B)
- BLTP1 (bridge-like lipid transfer protein family member 1)
- KCNK10 (potassium two pore domain channel subfamily K member 10)
- AMOT (angiomotin)
- AMDHD2 (amidohydrolase domain containing 2)
- CDC20 (cell division cycle 20)
- CDC5L (cell division cycle 5 like)
- CD4 (CD4 molecule)
- EP400 (E1A binding protein p400)
- CXCL11 (C-X-C motif chemokine ligand 11)
- TALDO1 (transaldolase 1)
- FOXG1 (forkhead box G1)
- EPRS1 (glutamyl-prolyl-tRNA synthetase 1)
- IL22RA1 (interleukin 22 receptor subunit alpha 1)
- FERMT2 (FERM domain containing kindlin 2)
- EPPK1 (epiplakin 1)
- ARID4B (AT-rich interaction domain 4B)
- GNL3L (G protein nucleolar 3 like)
- CIAPIN1 (cytokine induced apoptosis inhibitor 1)
- CR2 (complement C3d receptor 2)
- SEC63 (SEC63 protein translocation regulator)
- AKT1 (AKT serine/threonine kinase 1)
- DLGAP4 (DLG associated protein 4)
- HDC (histidine decarboxylase)
- MACROH2A1 (macroH2A.1 histone)
- AKR1C2 (aldo-keto reductase family 1 member C2)
- NOX4 (NADPH oxidase 4)
- DIPK2B (divergent protein kinase domain 2B)
- BAG4 (BAG cochaperone 4)
- ADAMTS7 (ADAM metallopeptidase with thrombospondin type 1 motif 7)
- CEP72 (centrosomal protein 72)
- CDK2 (cyclin dependent kinase 2)
- CLPX (caseinolytic mitochondrial matrix peptidase chaperone subunit X)
- KCNK5 (potassium two pore domain channel subfamily K member 5)
- CCHCR1 (coiled-coil alpha-helical rod protein 1)
- NAXD (NAD(P)HX dehydratase)
- TDRD3 (tudor domain containing 3)
- ASAP2 (ArfGAP with SH3 domain, ankyrin repeat and PH domain 2)
- NABP1 (nucleic acid binding protein 1)
- NOTCH1 (notch receptor 1)
- CEP97 (centrosomal protein 97)
- ERAP1 (endoplasmic reticulum aminopeptidase 1)
- CHRND (cholinergic receptor nicotinic delta subunit)
- BTF3P11 (basic transcription factor 3 pseudogene 11)
- CDC40 (cell division cycle 40)
- TMEM258 (transmembrane protein 258)
- CLCN7 (Cl-/H+ antiporter 7)
- CRISP1 (cysteine rich secretory protein 1)
- DLGAP1 (DLG associated protein 1)
- CFAP45 (cilia and flagella associated protein 45)
- CACNA1D (calcium voltage-gated channel subunit alpha1 D)
- BLVRA (biliverdin reductase A)

Down-regulated or lower (47):
ADAM17 AKAP13 APOA1 ATP5MJ ATP6V0A1 B3GALT2 CACNA1I CACNB1 CD3E CDK5RAP3 COL10A1 DNAH17 DOCK6 ETHE1 FASTKD5 FKBP1A GABBR1 GCAT GNAS HSPG2 HSPH1 HTR2C HTR3A ID4 ITSN1
KCNK15 KEAP1 KIFBP MELK MOB3B NOP14-AS1 NPBWR2 NQO2 PCLAF PCM1 PHC1 PMP22 PPID PPP2R5A PPP2R5D PUF60 SEC22B SLC35A1 THAP11 VCAN WASHC3 WNT6

Set: CPC007 A375 24H-ncgc00187945-01-10.0
